# sulfamethoxypyridazine-3711

Organism: Homo sapiens
Source: Harmonizome dataset CMAP Signatures of Differentially Expressed Genes for Small Molecules
Set type: small molecule perturbation
Association: gene-small molecule associations by differential expression of gene following small molecule perturbation
Measurement: gene expression by microarray

Increased expression (98):
- MMP24 (matrix metallopeptidase 24)
- CEACAM3 (CEA cell adhesion molecule 3)
- SLC13A3 (solute carrier family 13 member 3)
- CD86 (CD86 molecule)
- PTGIR (prostaglandin I2 receptor)
- PRDX2 (peroxiredoxin 2)
- NDUFAF5 (NADH:ubiquinone oxidoreductase complex assembly factor 5)
- FOSB (FosB proto-oncogene, AP-1 transcription factor subunit)
- GRM2 (glutamate metabotropic receptor 2)
- TRD (T cell receptor delta locus)
- SLC49A3 (solute carrier family 49 member 3)
- ZFP36L1 (ZFP36 like 1 zinc finger CCCH-type)
- DHRS12 (dehydrogenase/reductase 12)
- NBR2 (neighbor of BRCA1 lncRNA 2)
- NMRK2 (nicotinamide riboside kinase 2)
- PTGS1 (prostaglandin-endoperoxide synthase 1)
- LSS (lanosterol synthase)
- CD5 (CD5 molecule)
- CCDC30 (coiled-coil domain containing 30)
- MAP7D3 (MAP7 domain containing 3)
- TRIM29 (tripartite motif containing 29)
- CLTA (clathrin light chain A)
- DNAJA4 (DnaJ heat shock protein family (Hsp40) member A4)
- ZIC3 (Zic family zinc finger 3)
- PLA2G6 (phospholipase A2 group VI)
- IL19 (interleukin 19)
- BTF3P11 (basic transcription factor 3 pseudogene 11)
- SLC15A1 (solute carrier family 15 member 1)
- DDX51 (DEAD-box helicase 51)
- HLA-DQB1 (major histocompatibility complex, class II, DQ beta 1)
- MYOZ1 (myozenin 1)
- SPOCK2 (SPARC (osteonectin), cwcv and kazal like domains proteoglycan 2)
- IL22RA1 (interleukin 22 receptor subunit alpha 1)
- PDE4DIP (phosphodiesterase 4D interacting protein)
- RPL18 (ribosomal protein L18)
- GRIK5 (glutamate ionotropic receptor kainate type subunit 5)
- MGAT2 (alpha-1,6-mannosyl-glycoprotein 2-beta-N-acetylglucosaminyltransferase)
- NPTXR (neuronal pentraxin receptor)
- GGTLC1 (gamma-glutamyltransferase light chain 1)
- REC8 (REC8 meiotic cohesin complex component)
- UCP1 (uncoupling protein 1)
- SPINK5 (serine peptidase inhibitor Kazal type 5)
- SSTR5 (somatostatin receptor 5)
- CGA (glycoprotein hormones, alpha polypeptide)
- EML3 (EMAP like 3)
- CELA2B (chymotrypsin like elastase 2B)
- GRIK2 (glutamate ionotropic receptor kainate type subunit 2)
- CALCB (calcitonin related polypeptide beta)
- RECQL5 (RecQ like helicase 5)
- DMC1 (DNA meiotic recombinase 1)
- KCNN1 (potassium calcium-activated channel subfamily N member 1)
- NR6A1 (nuclear receptor subfamily 6 group A member 1)
- CDH6 (cadherin 6)
- CCDC57 (coiled-coil domain containing 57)
- HFE (homeostatic iron regulator)
- TMEM176A (transmembrane protein 176A)
- NFATC1 (nuclear factor of activated T cells 1)
- SEMA6D (semaphorin 6D)
- TEX14 (testis expressed 14, intercellular bridge forming factor)
- TJAP1 (tight junction associated protein 1)
- PRB1 (proline rich protein BstNI subfamily 1)
- MMP13 (matrix metallopeptidase 13)
- LTBP4 (latent transforming growth factor beta binding protein 4)
- DACH1 (dachshund family transcription factor 1)
- ME1 (malic enzyme 1)
- CEP152 (centrosomal protein 152)
- OPRPN (opiorphin prepropeptide)
- GNG3 (G protein subunit gamma 3)
- ENTREP2 (endosomal transmembrane epsin interactor 2)
- ACTA1 (actin alpha 1, skeletal muscle)
- DNAJC16 (DnaJ heat shock protein family (Hsp40) member C16)
- EPM2A (EPM2A glucan phosphatase, laforin)
- WIPI2 (WD repeat domain, phosphoinositide interacting 2)
- HNF4A (hepatocyte nuclear factor 4 alpha)
- IQGAP2 (IQ motif containing GTPase activating protein 2)
- SPAG8 (sperm associated antigen 8)
- MAS1 (MAS1 proto-oncogene, G protein-coupled receptor)
- SGCD (sarcoglycan delta)
- BAGE (B melanoma antigen)
- CLEC4M (C-type lectin domain family 4 member M)
- IHH (Indian hedgehog signaling molecule)
- PDIA2 (protein disulfide isomerase family A member 2)
- GAS7 (growth arrest specific 7)
- IGFBP7 (insulin like growth factor binding protein 7)
- BMP7 (bone morphogenetic protein 7)
- PKNOX2 (PBX/knotted 1 homeobox 2)
- GPR15 (G protein-coupled receptor 15)
- TSHR (thyroid stimulating hormone receptor)
- NEUROD4 (neuronal differentiation 4)
- TUBA3C (tubulin alpha 3c)
- PTAFR (platelet activating factor receptor)
- LBH (LBH regulator of Wnt signaling pathway)
- NPPA (natriuretic peptide A)
- ZFAND5 (zinc finger AN1-type containing 5)
- SIGLEC8 (sialic acid binding Ig like lectin 8)
- KCNJ4 (potassium inwardly rectifying channel subfamily J member 4)
- COPZ2 (coat protein complex I subunit zeta 2)
- BST1 (bone marrow stromal cell antigen 1)

Decreased expression (99):
- SREK1IP1 (SREK1 interacting protein 1)
- SH3TC1 (SH3 domain and tetratricopeptide repeats 1)
- VEZT (vezatin, adherens junctions transmembrane protein)
- RARS1 (arginyl-tRNA synthetase 1)
- ANKH (ANKH inorganic pyrophosphate transport regulator)
- CDT1 (chromatin licensing and DNA replication factor 1)
- PRKAA2 (protein kinase AMP-activated catalytic subunit alpha 2)
- CORO2A (coronin 2A)
- MT1M (metallothionein 1M)
- DIO3 (iodothyronine deiodinase 3)
- KLRG1 (killer cell lectin like receptor G1)
- EPHX2 (epoxide hydrolase 2)
- C5 (complement C5)
- DNAJA3 (DnaJ heat shock protein family (Hsp40) member A3)
- OGDHL (oxoglutarate dehydrogenase L)
- ACOT8 (acyl-CoA thioesterase 8)
- LMO7 (LIM domain 7)
- ZNF286A (zinc finger protein 286A)
- IL33 (interleukin 33)
- HSPA1L (heat shock protein family A (Hsp70) member 1 like)
- SCML2 (Scm polycomb group protein like 2)
- NAA80 (N-alpha-acetyltransferase 80, NatH catalytic subunit)
- MRPL44 (mitochondrial ribosomal protein L44)
- RPA4 (replication protein A4)
- PLPPR4 (phospholipid phosphatase related 4)
- ADAP2 (ArfGAP with dual PH domains 2)
- MBD5 (methyl-CpG binding domain protein 5)
- TMC7 (transmembrane channel like 7)
- TOMM22 (translocase of outer mitochondrial membrane 22)
- ADCY6 (adenylate cyclase 6)
- PICK1 (protein interacting with PRKCA 1)
- ACADS (acyl-CoA dehydrogenase short chain)
- TANC2 (tetratricopeptide repeat, ankyrin repeat and coiled-coil containing 2)
- GNG4 (G protein subunit gamma 4)
- ARL14 (ARF like GTPase 14)
- CPNE7 (copine 7)
- GUCY1B2 (guanylate cyclase 1 soluble subunit beta 2 (pseudogene))
- BICC1 (BicC family RNA binding protein 1)
- ZNF702P (zinc finger protein 702, pseudogene)
- HOXB9 (homeobox B9)
- ARHGAP24 (Rho GTPase activating protein 24)
- PLD3 (phospholipase D family member 3)
- CHST10 (carbohydrate sulfotransferase 10)
- SLC46A3 (solute carrier family 46 member 3)
- DENND2D (DENN domain containing 2D)
- CPED1 (cadherin like and PC-esterase domain containing 1)
- GRTP1 (growth hormone regulated TBC protein 1)
- DNAL4 (dynein axonemal light chain 4)
- CYP1A1 (cytochrome P450 family 1 subfamily A member 1)
- EDN1 (endothelin 1)
- BDKRB1 (bradykinin receptor B1)
- NFKBIL1 (NFKB inhibitor like 1)
- NPFFR1 (neuropeptide FF receptor 1)
- CYBRD1 (cytochrome b reductase 1)
- SENP7 (SUMO specific peptidase 7)
- TXK (TXK tyrosine kinase)
- HOXA1 (homeobox A1)
- ADTRP (androgen dependent TFPI regulating protein)
- PRR3 (proline rich 3)
- IDI2-AS1 (IDI2 antisense RNA 1)
- SLC39A7 (solute carrier family 39 member 7)
- VPS35L (VPS35 endosomal protein sorting factor like)
- TMCC2 (transmembrane and coiled-coil domain family 2)
- NTSR1 (neurotensin receptor 1)
- ZDHHC14 (zDHHC palmitoyltransferase 14)
- CEP295 (centrosomal protein 295)
- EFNA3 (ephrin A3)
- MTA2 (metastasis associated 1 family member 2)
- NLK (nemo like kinase)
- FAM120C (family with sequence similarity 120 member C)
- UBTD1 (ubiquitin domain containing 1)
- TRAPPC14 (trafficking protein particle complex subunit 14)
- PLEKHO2 (pleckstrin homology domain containing O2)
- ST6GALNAC2 (ST6 N-acetylgalactosaminide alpha-2,6-sialyltransferase 2)
- SLC3A1 (solute carrier family 3 member 1)
- ZNF639 (zinc finger protein 639)
- SAMD9 (sterile alpha motif domain containing 9)
- CES3 (carboxylesterase 3)
- FAM204A (family with sequence similarity 204 member A)
- EML4 (EMAP like 4)
- ANG (angiogenin)
- AGPAT4 (1-acylglycerol-3-phosphate O-acyltransferase 4)
- CLIC3 (CLIC family member 3)
- PTPRS (protein tyrosine phosphatase receptor type S)
- SLC68A1 (solute carrier family 68 member 1)
- VN1R1 (vomeronasal 1 receptor 1)
- SCEL (sciellin)
- IL22 (interleukin 22)
- NAGPA (N-acetylglucosamine-1-phosphodiester alpha-N-acetylglucosaminidase)
- TBC1D30 (TBC1 domain family member 30)
- GPRIN2 (G protein regulated inducer of neurite outgrowth 2)
- KCTD17 (potassium channel tetramerization domain containing 17)
- TAF4B (TATA-box binding protein associated factor 4b)
- DAGLA (diacylglycerol lipase alpha)
- DSPP (dentin sialophosphoprotein)
- C9orf40 (chromosome 9 open reading frame 40)
- CDON (cell adhesion associated, oncogene regulated)
- PLEKHA6 (pleckstrin homology domain containing A6)
- BAHCC1 (BAH domain and coiled-coil containing 1)
